# Expression In 9 Wk TIF-IA KO HD Mice GSE29647

Organism: Mus musculus
Source: Enrichr library HDSigDB Mouse 2021
Set type: gene signatures collected for Huntington's disease research
Resource: https://www.hdinhd.org/

Genes (726):
Aarsd1, Abca3, Abcb9, Abcc5, Abi3bp, Abl1, Abracl, Acaa2, Ace, Acot10, Acot8, Actl6a, Actn1, Actn2, Actr10, Actr3, Acvr1b, Adam11, Adam17, Adam23, Adam9, Adcy3, Adcy9, Adcyap1r1, Add1,
Adora1, Aen, Afg2a, Ago2, Agrn, Ahcy, Aimp1, Akt2, Aktip, Alad, Ambra1, Amz2, Anapc15-ps, Ankrd17, Ankrd24, Ankrd46, Anxa3, Anxa6, Anxa7, Aopep, Ap3m2, Apbb3, Apex1, Apoe, Appl1,
Arf3, Arhgap6, Arhgef12, Arhgef3, Arl4a, Arl4c, Armcx2, Armcx5, Arpp19, Asb6, Asf1a, Atad3a, Atf4, Atf6, Atp13a2, Atp1b2, Atp2a2, Atp6v0d1, Atp6v1e1, Atxn7l3b, Azi2, Baalc, Bcas3, Bcl11a, Bcl2l1,
Bnip2, Braf, Brca1, Brinp1, Btf3, C1galt1, Cab39, Cadm1, Calr, Camk1, Camk1d, Camkk1, Camkk2, Canx, Capn15, Cartpt, Cbr3, Cbx6, Ccar2, Ccdc166, Ccdc28a, Ccdc43, Ccdc91, Ccl25, Ccm2,
Ccnd2, Ccng1, Ccng2, Ccnq, Ccsap, Cd163, Cd47, Cdadc1, Cdc20, Cdc42ep3, Cdc42se2, Cdc50a, Cdc73, Cdca7, Cdh9, Cdhr1, Cdip1, Cdk2ap1rt, Cdk7, Cebpg, Celf1, Cgref1, Chchd1, Chgb, Chka,
Chn2, Chst1, Chst15, Cibar1, Cirbp, Cks1b, Clasp1, Clock, Clpp, Clptm1, Clstn3, Cmya5, Cnnm2, Cnot6, Cnpy2, Col6a1, Col6a2, Commd2, Commd6, Cox16, Cox20, Cox7c, Crebrf, Creg1, Crip2,
Cry1, Cry2, Ctdspl, Ctsb, Cwc27, Cx3cr1, Cyb561, Cyb5r1, Cyb5r4, Cyrib, Cyth2, Czib, Dbi, Dbt, Dclk1, Dcp1a, Dctn4, Ddit3, Ddit4l, Ddx50, Decr2, Denr, Desi2, Dhrs3, Dhx57,
Dip2b, Dis3, Dlk2, Dnajb4, Dnajc13, Dnajc17, Doc2b, Dolk, Dpp8, Dpysl3, Dpysl4, Dram2, Dtymk, Dusp12, Dut, Ebna1bp2, Ece2, Eef1b2, Eepd1, Egfl7, Ehbp1l1, Eif3c, Eif3g, Eif4e3, Eif5,
Eif6, Elapor1, Elmo2, Eml6, Eny2, Ep400, Epb41l4b, Epdr1, Epha7, Ephx1, Erc1, Erf, Erg28, Erich3, Erlec1, Erp44, Etfbkmt, Evpl, Ewsr1, Exoc6, Exosc1, Exosc4, F2r, Faim, Fam131a,
Fam98a, Fbl, Fbxl20, Fech, Fhit, Fibp, Flna, Foxo1, Foxo3, Fstl1, Fxn, Fxyd2, G3bp2, Gabarapl1, Gadd45gip1, Galnt1, Galnt2, Gatad1, Gba2, Gcnt2, Gdpd5, Gfap, Gfer, Gga2, Ggct,
Ghitm, Gja1, Gkap1, Gldc, Glg1, Glrx2, Glrx3, Gmcl1, Gmpr, Gng4, Gon4l, Got1, Gpatch4, Gpatch8, Gpd1, Gpd2, Gpr155, Gpr83, Gpsm1, Gpx6, Gria1, Grik5, Grk6, Grm8, Gspt2,
Gtf2f2, Gtf2h2, Gtf3c6, Gtpbp2, Gucy1a1, H2ac4, Hapln1, Hdac6, Hdlbp, Herc1, Hexim1, Hibch, Higd2a, Hint1, Hip1, Hlcs, Hlf, Hmbs, Hmgb1, Hmgb2, Hpf1, Ift140, Ikbkg, Il17rc, Il34,
Immp1l, Ints12, Ints6, Isyna1, Itm2c, Itsn1, Kat2a, Kcmf1, Kcnd2, Kcnip2, Kdm1a, Kif17, Kif5b, Kifap3, Klhl22, Kmt2a, Kmt2e, Krt10, Krtcap2, Lamtor2, Lancl1, Lap3, Large1, Lck, Lgals1,
Lgi1, Limch1, Llph, Lmf1, Lmo2, Lpin2, Lrrc61, Lrrk2, Lsm4, Lyar, Lyst, Mad1l1, Mad2l2, Magee1, Man1a2, Mansc1, Map2k4, Map3k12, Mapk1, Mapkap1, Mapre1, Mapre3, Mbd3, Mbp, Mbtps1,
Mcm3, Mcm3ap, Mdh1, Mdp1, Mecp2, Med1, Mef2d, Meis2, Mest, Metap1, Mettl1, Mettl5, Mindy1, Mknk2, Mlec, Mllt11, Mlx, Mme, Mnat1, Mns1, Mphosph9, Mrm1, Mrnip, Mrpl13, Mrpl18,
Mrpl42, Mrpl51, Mrpl52, Mrps15, Mrps18a, Mrps18c, Mrps22, Mrps24, Mrps5, Mrps7, Mrtfa, Msl1, Mtpn, Mus81, Musk, Mvd, Mxd4, Myl12b, Myl6, Myo18a, Myo5a, Myo9a, Myt1l, Nap1l1, Napa,
Nasp, Nav2, Ncam2, Ndfip2, Ndrg1, Ndrg4, Ndst1, Ndufa10, Ndufb10, Ndufs4, Nectin3, Neto1, Nfs1, Nhp2, Nip7, Nisch, Nle1, Nlgn2, Nme6, Nmt1, Nol12, Nol7, Nop58, Norad, Nprl2,
Nr2f1, Nrde2, Nsun2, Nt5c2, Nudt16l1, Nudt19, Nuf2, Oaz2, Ogt, Ormdl1, Ormdl2, Osbp, Osbpl2, Otud5, Otulinl, Ovgp1, Pabpc4, Pacs1, Pafah1b3, Pard3, Pcdhb18, Pcsk7, Pcyox1, Pdcd2, Pdcd2l,
Pdcd5, Pdcl3, Pde4dip, Pde7a, Per3, Pex11a, Pfdn2, Pfkl, Pgam2, Phf5a, Phgdh, Pi4ka, Pigf, Pih1d1, Pik3r4, Pip4k2c, Pkp2, Plcb1, Plcl2, Pld3, Plekha5, Plekha6, Pltp, Pnkp, Pnp,
Pnpla6, Pnpo, Polr2i, Ppfia4, Ppp1r11, Ppp1r2, Prdx2, Prelid3b, Prim1, Prim2, Prkacb, Prkar1b, Prmt7, Psen1, Psmg1, Psph, Ptbp3, Pten, Ptgds, Ptpn9, Ptprj, Pttg1, Pum3, Pus1, Rab11b,
Rab15, Rab23, Rab3b, Rab40c, Rabep1, Racgap1, Rad23a, Rai1, Rangrf, Rap2b, Rarb, Rasl11b, Rassf7, Rbbp6, Rbm28, Rbm4, Rbm8a2, Rcbtb2, Rem2, Rere, Rerg, Retreg2, Rfc3, Rfc4, Rfx5,
Rgs19, Rgs4, Rhbdl3, Rhobtb2, Rida, Rimklb, Rnf111, Rnf112, Rnf114, Rnf146, Rnf44, Rpap3, Rpf1, Rpf2, Rpl12, Rpl18, Rpl22l1, Rpl7l1, Rplp0, Rpp40, Rps12, Rps15, Rps27l, Rps6, Rps6ka2,
Rpsa, Rrn3, Rtl8a, Rusc1, Rwdd1, Rxylt1, Ryr1, Ryr3, S100pbp, Sap30l, Sbno1, Sc5d, Scamp1, Scap, Scfd1, Scg5, Scn3b, Scrn3, Sdc3, Sec11c, Sec14l1, Sec16a, Sec24b, Sem1, Senp6,
Septin4, Sesn1, Set, Sft2d2, Sfxn1, Sfxn3, Sfxn4, Sgf29, Sgk3, Sh3bp5, Siae, Sirpa, Slc12a6, Slc25a11, Slc25a22, Slc25a28, Slc25a29, Slc25a33, Slc25a5, Slc35b4, Slc38a10, Slc41a1, Slc44a1, Slc4a4, Slc9a1,
Slx1b, Smad2, Smc5, Smg5, Smpd3, Snca, Snd1, Snhg5, Snrpa1, Snrpb, Son, Sort1, Spast, Spin1, Spint1, Spon1, Spr, Sptbn2, Sptssb, Srek1, Srp9, Srr, Srrt, Ssbp1, Ssbp2,
St7l, St8sia3, Stat3, Stmn1, Stx18, Sun1, Sun2, Surf1, Syn1, Syne1, Syngr1, Synpo, Syt11, Syvn1, Taf9, Tagln, Tagln3, Tbc1d8, Tcf19, Tcfl5, Tchh, Tdrd7, Tdrp, Tef, Tfb1m,
Tgs1, Timm13, Timm9, Tm9sf2, Tma16, Tmed1, Tmed3, Tmem126a, Tmem132a, Tmem185a, Tmem223, Tmem35a, Tmpo, Tmub2, Tnfrsf19, Tnfrsf21, Tnrc6a, Tnrc6c, Tollip, Top1mt, Tpm4, Tprkb, Tpx2, Tra2b, Trak1,
Tram1l1, Trappc12, Trim11, Trim25, Trim44, Trmt10b, Trpv2, Tspan6, Tsr3, Tuba4a, Tubb2b, Tug1, Tvp23a, Twf1, Txndc17, Tyw5, U2surp, Ube2d3, Ube2g2, Ube2j1, Ube2k, Ube4b, Ublcp1, Ubxn2a, Uchl1,
Uchl3, Ufd1, Uhmk1, Ulk2, Urm1, Usp2, Usp20, Usp48, Vim, Vps26b, Vps29, Vps36, Wbp1l, Wdr33, Wdr74, Wfs1, Wnt2, Wnt5b, Xiap, Ypel5, Zc3h11a, Zc3h8, Zfr2, Zmynd8, Znhit3,
Zyg11b

Study: GSE29647
